Gene list: CRCGN015_HEPG2_48H:L08
Species: Homo sapiens
Database: Harmonizome dataset Carcinogenome Chemical Perturbation Carcinogenicity Signatures
Description: iq 31.94 um perturbation at 48 h in HEPG2 (Carcinogenome)
Set type: small molecule perturbation
Association: gene-small molecule perturbation associations by differential expression of gene following small molecule perturbation
Measurement: gene expression by L1000 assay

Increased expression (13):
ADGRE5, RELB, CXCR4, HDAC4, HIVEP2, SLC1A4, RPP38, PFKL, PWP2, KAT6A, TNFRSF21, SPOCK2, THRAP3

Decreased expression (17):
MAPK13, PGAM4, ANXA5, S100P, LYPLA1, COG7, HEATR1, UAP1, NDUFB4, BPHL, ETNK2, ERO1B, NPIPA6, BTAF1, HAX1, LYPLA1-TCEA1, MACROH2A2
